Gene list: CPC019 PC3 24H-BRD-K84450674-10.0
Species: Homo sapiens
Database: Enrichr library LINCS L1000 Chem Pert
Set type: genes differentially expressed after treatment with a drug or compound
Resource: https://clue.io/

Up-regulated or higher (41):
ACSF2, ADH5, APOE, ATF1, ATP2B1, ATXN1, BCR, CACNA1D, CDHR1, CEBPD, CFAP68, CNKSR1, CREB1, CYP2R1, CYP2W1, DOCK6, DTL, EDA, EDEM3, EI24, ERLIN1, FAM149B1, GRID2, GTF2F1, HNRNPH3,
ITGA4, ITGB3, NEUROG3, NR2F6, PKP3, PMPCA, PPP2R5D, PRKCI, PTK2B, PWP1, RENBP, RTN3, SMC1A, SNCA, ST3GAL6, VPS26C

Down-regulated or lower (68):
- ACKR5 (atypical chemokine receptor 5)
- ACTB (actin beta)
- ADAM3A (ADAM metallopeptidase domain 3A (pseudogene))
- ADAM5 (ADAM metallopeptidase domain 5 (pseudogene))
- ADGRE3 (adhesion G protein-coupled receptor E3)
- ALAD (aminolevulinate dehydratase)
- AMH (anti-Mullerian hormone)
- ANKRD36BP2 (ankyrin repeat domain 36B pseudogene 2)
- APRT (adenine phosphoribosyltransferase)
- AQP1 (aquaporin 1 (Colton blood group))
- ARL1 (ARF like GTPase 1)
- ARL3 (ARF like GTPase 3)
- ARRB2 (arrestin beta 2)
- ASB1 (ankyrin repeat and SOCS box containing 1)
- ATP8B4 (ATPase phospholipid transporting 8B4 (putative))
- BCAR3 (BCAR3 adaptor protein, NSP family member)
- BCAT1 (branched chain amino acid transaminase 1)
- BCL2L1 (BCL2 like 1)
- BSPRY (B-box and SPRY domain containing)
- C1GALT1 (core 1 synthase, glycoprotein-N-acetylgalactosamine 3-beta-galactosyltransferase 1)
- C8A (complement C8 alpha chain)
- CADM4 (cell adhesion molecule 4)
- CAPNS1 (calpain small subunit 1)
- CAPRIN1 (cell cycle associated protein 1)
- CASP7 (caspase 7)
- CCT3 (chaperonin containing TCP1 subunit 3)
- CCT5 (chaperonin containing TCP1 subunit 5)
- CD47 (CD47 molecule)
- CEACAM3 (CEA cell adhesion molecule 3)
- CENPA (centromere protein A)
- CES3 (carboxylesterase 3)
- CLSTN1 (calsyntenin 1)
- CNOT4 (CCR4-NOT transcription complex subunit 4)
- COASY (Coenzyme A synthase)
- CYP1A1 (cytochrome P450 family 1 subfamily A member 1)
- DAXX (death domain associated protein)
- DDOST (dolichyl-diphosphooligosaccharide--protein glycosyltransferase non-catalytic subunit)
- DDX5 (DEAD-box helicase 5)
- DEGS1 (delta 4-desaturase, sphingolipid 1)
- DRP2 (dystrophin related protein 2)
- DSCC1 (DNA replication and sister chromatid cohesion 1)
- DUSP3 (dual specificity phosphatase 3)
- EGFL6 (EGF like domain multiple 6)
- EIF4EBP1 (eukaryotic translation initiation factor 4E binding protein 1)
- EML3 (EMAP like 3)
- ETV7 (ETS variant transcription factor 7)
- FAM13A (family with sequence similarity 13 member A)
- FBN1 (fibrillin 1)
- GNAS (GNAS complex locus)
- GPRC5B (G protein-coupled receptor class C group 5 member B)
- GUCY1A2 (guanylate cyclase 1 soluble subunit alpha 2)
- HCG4 (HLA complex group 4)
- IKBKB (inhibitor of nuclear factor kappa B kinase subunit beta)
- JMJD6 (jumonji domain containing 6, arginine demethylase and lysine hydroxylase)
- KIFBP (kinesin family binding protein)
- MAPKAPK2 (MAPK activated protein kinase 2)
- MTNAP1 (mitochondrial nucleoid associated protein 1)
- OXCT1 (3-oxoacid CoA-transferase 1)
- PRR15L (proline rich 15 like)
- RTL10 (retrotransposon Gag like 10)
- SACK1E (scaffolding CK1 anchoring protein E)
- STAT5B (signal transducer and activator of transcription 5B)
- TIMM17B (translocase of inner mitochondrial membrane 17B)
- TPD52L2 (TPD52 like 2)
- TSPAN4 (tetraspanin 4)
- UBE3B (ubiquitin protein ligase E3B)
- ZMYM2 (zinc finger MYM-type containing 2)
- ZNF91 (zinc finger protein 91)
